Organism: Homo sapiens
Source: Enrichr library LINCS L1000 Chem Pert
Set type: genes differentially expressed after treatment with a drug or compound
Resource: https://clue.io/

Up-regulated or higher (27):
- ADCY2 (adenylate cyclase 2)
- ADO (2-aminoethanethiol dioxygenase)
- AGL (amylo-alpha-1,6-glucosidase and 4-alpha-glucanotransferase)
- ALDH3B1 (aldehyde dehydrogenase 3 family member B1)
- ALDOC (aldolase, fructose-bisphosphate C)
- APOC4 (apolipoprotein C4)
- ARFRP1 (ARF related protein 1)
- ARID4B (AT-rich interaction domain 4B)
- ASGR2 (asialoglycoprotein receptor 2)
- ATN1 (atrophin 1)
- BABAM2 (BRISC and BRCA1 A complex member 2)
- BEND5 (BEN domain containing 5)
- BRCA2 (BRCA2 DNA repair associated)
- C1orf159 (chromosome 1 open reading frame 159)
- C6orf62 (chromosome 6 open reading frame 62)
- CALM1 (calmodulin 1)
- CBX8 (chromobox 8)
- CD3G (CD3 gamma subunit of T-cell receptor complex)
- DOCK9 (dedicator of cytokinesis 9)
- EPHA3 (EPH receptor A3)
- ERBB3 (erb-b2 receptor tyrosine kinase 3)
- ETS2 (ETS proto-oncogene 2, transcription factor)
- GABBR2 (gamma-aminobutyric acid type B receptor subunit 2)
- GREM2 (gremlin 2, DAN family BMP antagonist)
- PPP1R17 (protein phosphatase 1 regulatory subunit 17)
- PSMA7 (proteasome 20S subunit alpha 7)
- ZBTB3 (zinc finger and BTB domain containing 3)

Down-regulated or lower (64):
MFNG, GMFB, TXNRD1, HUNK, ASAP2, AAK1, ID4, MYCBP2, KATNA1, DTX2, APMAP, ABR, HLA-DRA, RBCK1, DNASE1L1, PGGT1B, EIF4B, DECR2, DICER1, STX1A, NR4A3, IFT122, FSD1, CR2, DYNLT3,
TMEM230, PRPF18, ICOS, CDC14B, CRTAP, TADA3, HMOX1, FBXO9, RPL18, CHAC1, IDH3A, HAVCR1, NEU2, MPP3, IL16, IDUA, MPZL1, PLSCR2, EXOSC4, HUWE1, P2RY14, AP1S1, AGRN, SCCPDH, C2CD2L,
SLC29A1, DNTTIP2, COL4A3, KCND3, DTNA, PPP1R14B, MTMR1, USP15, RELB, ENPP1, WASHC3, PHKA1, ITPR1, HUS1

Set: CPC013 HEPG2 6H-s4002-10.0
